Organism: Homo sapiens
Source: Harmonizome dataset LINCS L1000 CMAP Signatures of Differentially Expressed Genes for Small Molecules
Set type: small molecule perturbation
Association: gene-small molecule associations by differential expression of gene following small molecule perturbation
Measurement: gene expression by L1000 assay

Increased expression (186):
PLS1, EFNA1, SCPEP1, CORO1A, GSDMB, CTSL, GABBR1, NRCAM, ARL4C, TNFRSF1A, TFPI, AKR1B10, LGALS1, MVP, UBE2L6, TMSB15A, CAMK2N1, SLC11A2, SCGB2A1, TRIM2, ATP2B4, F2RL1, POLD4, ENAH, ANXA1,
PRSS8, RAB29, UCHL1, HSD17B11, GSTA4, GULP1, COL6A2, CLEC2B, NPTX2, CEACAM6, MMD, CD99, HMOX1, HLA-B, LOXL2, MYO1B, STXBP1, EFEMP1, PSAP, AKR1C3, SLC16A3, DHRS7, LIPA, CEMIP2, PALLD,
STOM, INA, PIK3R3, CFD, VNN1, SLC2A6, IFI16, THBS2, VIM, PCSK1N, AMIGO2, GSN, ITM2C, ISG15, DKK3, FN1, CD36, IFI27, CDH3, PLAT, TGFBI, GLRX, SDCBP, HSPA2, ITGA5,
VCAN, TM4SF20, PLIN2, ARL6IP5, FZD2, FSTL1, PEG10, MFAP2, GBP2, APOD, ASPH, STON1, FUT8, TUFT1, HLA-C, VTCN1, PYGL, CCNA1, NCAM1, FBLN2, NDRG1, NELL2, PDGFRA, CEBPA, KCNK3,
IGF2BP3, RTN1, ID3, DHRS3, BNIP3L, SPTSSA, SCGB1D2, DPYSL2, GNB5, CDKN1C, FOXO4, RRAS, REEP1, ALDOB, EGLN3, CASP10, KLF10, S100A8, FABP4, EPHX1, LGALS3BP, AREG, CLIC5, 1060P11.3, DEGS1,
SYT1, ACKR3, SST, GNS, CLDN5, SLC2A3, ANGPTL4, IFI6, IL32, INHBA, HEY1, ENO2, TCF7L2, CRYBG1, RPL38, MAP1B, L1CAM, SCGB2A2, STC1, POR, HMGCS1, GYG2, DDIT4, FXYD6, SAT1,
BTG1, KDM5B, MSX1, TSPAN3, RBP4, RTN2, PCSK5, BSG, COLEC12, STMN2, TXNIP, SERPING1, RNASE1, HLA-G, MMP11, SERPINE2, COL1A1, SLC6A8, SELENBP1, ADGRE5, IDH1, RPS11, ADM, VCL, SNAI2,
COL5A2, CD55, WLS, TCF7L1, YPEL5, CCL20, MSN, ROBO1, TXNRD1, PLAU, LPIN1

Decreased expression (137):
ADI1 AIMP1 ANP32B ASF1B ATF5 AURKA AXIN1 BCLAF1 BDH1 BIRC5 BOP1 BRCA1 BUB3 C1QBP CA12 CCDC86 CCL19 CCNA2 CDC25A CDC6 CDCA8 CDKN2C CDKN3 CDT1 CENPA
CENPN CENPU CEP55 CHEK2 CKS2 DBF4 DCPH1 DDX28 DDX39A DKC1 DLGAP5 DNAJC9 DTL DUT ENOPH1 EREG ESPL1 ESR1 FANCI FARS2 FEN1 FOXM1 GATA3 GCAT GINS1
GINS2 GMDS GRWD1 HMGB2 ICAM3 IFRD2 JADE2 KIF11 KIF15 KIF20A KIF2C LIG1 LOC81691 LONP2 LTF MAD2L1 MAK16 MCM10 MCM2 MCM4 MCM5 MCM7 MELK MRPS30 MRTO4
MSMB MYCBP NAT10 NCAPH NDC1 NDC80 NEK2 NOLC1 NOP16 NOP56 NPM3 NUP62 NUP98 NXT1 ODC1 PAICS PAK1IP1 PARP2 PAXIP1 PBK PCLAF PCNA PLK1 PLK4 POLA2
POLE3 POLR3E PPIF PPIH PRC1 PRPF19 QDPR RAD51 RFC3 RGS1 RRS1 SAC3D1 SEH1L SHCBP1 SHLD2 SLC1A4 SLC27A2 SLC7A1 SMC2 SPAG5 SRSF7 SUV39H1 TACC3 TACSTD2 TDP1
TFB2M TIMM9 TLCD3A TP53 TRIP13 TSPYL5 TYMS UBE2C UBE2S VRK1 XBP1 ZWINT

Set: BRD-K55116708_-666_MCF7_24.0_h_10.0_um
